# ITPR2 knockdown 96h PC3

Organism: Homo sapiens
Source: Enrichr library L1000 Kinase and GPCR Perturbations
Set type: genes differentially expressed after knockdown, knockout, mutation or overexpression of the named gene
Resource: https://clue.io/

Up-regulated or higher (300):
AATF, ABLIM1, ACAA1, ACTA2, ADCY1, ADI1, ADRA1A, ADRA2A, AFDN, AHSA1, AMPD3, ANKRD6, APBB2, APOLD1, ARL8B, ARSA, ASB13, ASPHD1, ATG101, ATN1, ATOH1, ATP10B, ATRX, ATXN2L, ATXN3,
AZIN1, B3GALT2, B3GALT5, BAG4, BLCAP, BNC1, BRINP1, BRSK2, BTN2A2, BTN3A1, C3orf36, C6orf15, CASP2, CASP3, CCDC82, CCDC92, CDKN1A, CDKN2A, CELSR2, CEP250, CGGBP1, CHIT1, CHMP1B, CNKSR1, COL5A3,
COL7A1, COLEC10, COLQ, COXFA4, COXFA4L2, CREBZF, CST2, CSTPP1, CYB5R3, CYP11B2, CYP19A1, CYP26A1, DAPK2, DBT, DDX21, DDX41, DDX60, DENND6B, DLX6, DOCK9, DRC11, DSP, DYRK2, EBF2, EFL1,
ELAC2, ELL, ENTREP2, EPB41L1, EPB41L4A, EPHA4, ERN1, ESM1, ETFB, EYA2, FAIM, FGD6, FKBP14, FKSG49, FOXA2, FOXC2, FSCN1, FTH1, G3BP1, GCHFR, GJA4, GJB5, GM2A, GMIP, GNG4,
GNL3L, GOLGA8G, GPR4, GRM8, GRN, GSK3B, GTF3C2, GUCY1A2, HAPLN2, HDAC9, HERC4, HERC6, HIVEP1, HUS1, IDH3G, IDUA, IGKV1-5, IL15RA, IL1A, INSM1, INTS15, IRF9, KAZN, KCNG1, KCNH1,
KDM4C, KDM5A, KDM6B, KIR3DL3, KLF3, KLF7, L1TD1, LDB1, LHX2, LIMD2, LIN28A, LIPA, LITAF, LOC100131532, LOC100507164, LOC100507619, LOC202181, LOC441204, LPP, LRP2, LRRK1, LRRN2, LY6G6D, MAP2K1, MAP2K7,
MAPK4, MARCKSL1, MAU2, MCCC2, MEAK7, MEGF8, MFAP1, MFSD6, MLLT10, MPZL2, MTMR9, MXRA5, MYCN, MYL9, NCOA3, NCOA4, NCR2, NF1, NFKBIA, NLE1, NOP16, NOTCH4, NPRL3, NPY5R, NTM,
NTRK2, OCLN, OTOR, OVOL2, P2RX5, PABPC1, PAFAH1B3, PCDHGA8, PCP4, PDE2A, PDE6A, PDGFA, PDGFB, PDXDC1, PGM5, PHF21A, PHLDB1, PLA2G1B, PLA2R1, PLPP2, POF1B, POR, PPARD, PPP2R2D, PPP6R2,
PRDX2, PRF1, PRKAR1B, PRKCSH, PRMT2IP, PRR5, PRRC2B, PRSS22, PRX, PSME1, PTGIR, PTK2B, PUM1, RAB3GAP1, RABGAP1L, RAP1GAP, RARG, RASA2, RASGRP2, RBM3, RBM42, RCAN3, RECQL, RHOB, RHOBTB2,
RPL24, RSRP1, RSU1, SAMM50, SATB2, SBF1, SDHA, SEC14L5, SELE, SELENOP, SEMA6D, SH3BP5, SH3GL1, SH3GL2, SH3PXD2A, SHFL, SIN3B, SLC2A6, SLC30A4, SLC7A2, SLCO1A2, SMG7, SMNDC1, SNRK, SOCS1,
SOX4, SPAG9, SPRY4, SPTBN5, SRCAP, ST3GAL4, STARD5, STK38, STX8, TAP2, TAS2R13, TAX1BP1, TBC1D22B, TBC1D9B, TBCC, TCF20, TF, TGFBR1, TGFBR3, TIGAR, TIMM44, TJAP1, TRADD, TRAF3IP2, TREX1,
TRIB1, TRIM16, TRIO, TSPYL2, TULP4, USP22, WDR48, WNT2, WNT7A, ZBED4, ZBTB1, ZFP36, ZIC4, ZMYM3, ZNF195, ZNF212, ZNF248, ZNF337, ZNF345, ZNF460, ZNF506, ZNF550, ZNF574, ZNF669, ZXDB

Down-regulated or lower (300):
ABCC8, ABHD6, ACADL, ACSBG2, ACTL7B, ADAM20, ADPGK, ADRA1D, AKAP7, AMHR2, ANGEL2, APPBP2, ASPM, AURKA, B4GALNT1, BDH2, BDNF, BIRC5, BLMH, BLTP3B, BLVRA, BMPR1A, BSCL2, BTBD1, C1orf35,
C9, CAPN2, CARD8, CARS2, CATSPERG, CBX5, CCDC70, CD163, CD1E, CDC45, CDK4, CDK5RAP1, CDKN2A-AS1, CDX4, CELF3, CENPB, CENPF, CENPO, CEP76, CETN1, CFHR2, CFL1, CHST10, CHST11, CLOCK,
CNGB3, CNOT9, CNTLN, COL13A1, COPB2, CPEB3, CPPED1, CREB3L1, CRMP1, CSF1, CT55, CTNNAL1, CTRB2, CUL1, CYBRD1, CYP3A5, DALRD3, DBF4, DCHS2, DCUN1D4, DGKZ, DHX29, DHX30, DNAH6, DNAJC8,
DNASE1, DONSON, DR1, DRD2, DRP2, EGR4, EIF2B1, ELAVL1, ELK4, EML3, ENOPH1, ENPEP, EPM2A, EPN2, ERC2-IT1, ERI3, EXOSC2, F2RL2, FAH, FANCG, FBXL15, FIP1L1, FMO1, FNBP4, FNDC3A,
FUS, GBP2, GHRH, GIP, GJA3, GLE1, GNPAT, GNPDA1, GOLGA3, GOSR2, GP6, GPN3, GPR6, GPRC5D, GRK1, GRM7, GSG1, GUCA1A, H2AX, HIF3A, HLA-DOA, HMMR, HOXC5, IARS2, IER3,
INTS14, JUN, KARS1, KCNK7, KDM5B, KIF2C, KIF4A, KLHL23, LBR, LDHB, LILRP2, LINC00652, LOC100507284, LOC282997, LRP1B, MAN1A2, MAP3K14, MAPK8, MATN1, MATN4, MC3R, MED8, METTL2B, METTL5, MGAT5,
MKI67, MLXIPL, MPHOSPH9, MRPL20, MRPL9, MSR1, MTNAP1, MTOR, MTRF1, MUC7, MYOZ1, NACA2, NDST4, NDUFAF5, NECTIN1, NEK4, NOL9, NOP14-AS1, NPHP4, NR1H4, NRXN1, NSD2, NUP85, NUP88, OCRL,
ODAD2, ODAM, OPA1, OR52A1, OSGEP, OXA1L, PARP1, PARP2, PAX3, PAXBP1, PCDHB13, PCNA, PCYOX1L, PCYT2, PEX10, PGAM2, PHAF1, PHTF2, PLD2, PNMA1, POGLUT2, POLR2L, POLR3F, PPIA, PPM1G,
PPP2R3C, PPP2R5A, PPP5C, PRC1, PRDM14, PRDX6, PRIM1, PRPF31, PRRG3, PSMD3, PUF60, RAB36, RAB5IF, RABL3, RAN, RER1, RFC2, RGS9, ROBO3, RPA1, RPP30, RPS13, RPS15A, RPS24, RRM1,
RRP1B, SACS, SCLY, SDHB, SFXN1, SIX6, SLC11A2, SLC19A1, SLC2A8, SLC35F2, SLC39A1, SMARCA1, SMR3B, SNAPC5, SNRPD3, SNX6, SORCS3, SPCS3, SREK1, SSX3, ST3GAL2, SUOX, SUV39H1, SYDE1, SYNJ1,
TAOK3, TATDN2, TCP10L, TDG, THOC6, TIMELESS, TK1, TM9SF2, TM9SF3, TMCO1, TMEM100, TMEM135, TMEM208, TRA2B, TRAPPC8, TRBV10-2, TREH, TRIM9, TRPC2, TRPV4, TRPV5, TUBB7P, TULP2, TXNRD1, U2AF2,
UBE3A, UBR4, UFM1, USP1, USP10, USP15, USP24, USP7, VPS13A, VPS45, WASHC3, WWOX, YAF2, YES1, YKT6, ZC2HC1A, ZC2HC1C, ZDHHC6, ZFP2, ZNF35, ZNF385D, ZNRF4, ZSWIM1, ZW10, ZWINT
